CPC014 HEPG2 6H-s1080-10.0
Homo sapiens, Enrichr library LINCS L1000 Chem Pert

Set type: genes differentially expressed after treatment with a drug or compound
Resource: https://clue.io/

Up-regulated or higher (30):
- USP14 (ubiquitin specific peptidase 14)
- BAX (BCL2 associated X, apoptosis regulator)
- TIPARP (TCDD inducible poly(ADP-ribose) polymerase)
- ATF4 (activating transcription factor 4)
- CBLL1 (Cbl proto-oncogene like 1)
- CCNH (cyclin H)
- CYP2A7 (cytochrome P450 family 2 subfamily A member 7)
- DLK2 (delta like non-canonical Notch ligand 2)
- ADCK2 (aarF domain containing kinase 2)
- ACSF2 (acyl-CoA synthetase family member 2)
- KRT4 (keratin 4)
- CLPX (caseinolytic mitochondrial matrix peptidase chaperone subunit X)
- ALDH6A1 (aldehyde dehydrogenase 6 family member A1)
- ARHGAP28 (Rho GTPase activating protein 28)
- DSP (desmoplakin)
- GNB5 (G protein subunit beta 5)
- CHRDL1 (chordin like 1)
- AHR (aryl hydrocarbon receptor)
- FBXL6 (F-box and leucine rich repeat protein 6)
- ASRGL1 (asparaginase and isoaspartyl peptidase 1)
- GABRP (gamma-aminobutyric acid type A receptor subunit pi)
- DTNB (dystrobrevin beta)
- ELK4 (ETS transcription factor ELK4)
- ACSBG1 (acyl-CoA synthetase bubblegum family member 1)
- AMZ2 (archaelysin family metallopeptidase 2)
- AURKA (aurora kinase A)
- EVA1B (eva-1 homolog B)
- ZNF329 (zinc finger protein 329)
- DSG2 (desmoglein 2)
- LOXL1 (lysyl oxidase like 1)

Down-regulated or lower (75):
AFF1, AGL, AKR7A3, APMAP, ARHGAP19, BDH2, BEX4, CACNB1, CCL5, CDC14B, CEP104, CLCNKB, COX7C, CTNNAL1, CUL9, DAXX, EDA2R, EHMT1, ENPP1, EPHA3, FAM234B, FBXO9, GAR1, GNA15, HEY1,
HLA-DRA, HNRNPL, ID4, IFNA14, IL12A, ITGB3, KERA, LDB3, LEPR, NALF2, NOLC1, NOX4, NPAS2, NPEPL1, NQO2, NR2F6, PKLR, PLXNA1, PMP22, PMPCA, PPP6R1, PRAMEF11, PRDX6, REEP4, RGS10,
RPA1, RPL18, RREB1, SOX11, SPAG7, SSTR3, ST3GAL6, TAF6, TBC1D1, TGFBR2, TMEM230, WNT7A, WSB2, ZNF148, ZNF783, ZNF787, ZNF79, ZNHIT2, ZNHIT3, ZNHIT6, ZNRF4, ZP2, ZRSR2, ZSCAN12, ZYX
